# Belinostat_A-427

Organism: Homo sapiens
Source: Harmonizome dataset Tahoe Therapeutics Tahoe 100M Perturbation Atlas
Set type: drug perturbation
Association: gene-drug perturbation associations by differential expression of gene following drug perturbation
Measurement: gene expression by RNA-seq

Belinostat perturbation in A-427 cell line (Tahoe Therapeutics)

Increased expression (100):
- AREG (amphiregulin)
- HNRNPA2B1 (heterogeneous nuclear ribonucleoprotein A2/B1)
- HSP90AB1 (heat shock protein 90 alpha family class B member 1)
- SLC2A3 (solute carrier family 2 member 3)
- ITGB1 (integrin subunit beta 1)
- ANXA1 (annexin A1)
- BIRC3 (baculoviral IAP repeat containing 3)
- PCBP2 (poly(rC) binding protein 2)
- YBX1 (Y-box binding protein 1)
- BIRC6 (baculoviral IAP repeat containing 6)
- KIF5B (kinesin family member 5B)
- CPOX (coproporphyrinogen oxidase)
- PDK4 (pyruvate dehydrogenase kinase 4)
- RPS2 (ribosomal protein S2)
- EIF4A2 (eukaryotic translation initiation factor 4A2)
- TPI1 (triosephosphate isomerase 1)
- YBX3 (Y-box binding protein 3)
- KDM3A (lysine demethylase 3A)
- NIPBL (NIPBL cohesin loading factor)
- FXR1 (FMR1 autosomal homolog 1)
- MARCHF6 (membrane associated ring-CH-type finger 6)
- PABPC1 (poly(A) binding protein cytoplasmic 1)
- KLHL24 (kelch like family member 24)
- PSMD2 (proteasome 26S subunit ubiquitin receptor, non-ATPase 2)
- NCKAP1 (NCK associated protein 1)
- EEF1G (eukaryotic translation elongation factor 1 gamma)
- TPR (translocated promoter region, nuclear basket protein)
- PJA2 (praja ring finger ubiquitin ligase 2)
- MEMO1 (mediator of cell motility 1)
- P4HA1 (prolyl 4-hydroxylase subunit alpha 1)
- ZNF292 (zinc finger protein 292)
- GABARAPL1 (GABA type A receptor associated protein like 1)
- PCM1 (pericentriolar material 1)
- ACTR2 (actin related protein 2)
- PLK2 (polo like kinase 2)
- OGA (O-GlcNAcase)
- EEF1A1 (eukaryotic translation elongation factor 1 alpha 1)
- GFPT1 (glutamine--fructose-6-phosphate transaminase 1)
- SEC31A (SEC31 homolog A, COPII component)
- CCNL1 (cyclin L1)
- NEK7 (NIMA related kinase 7)
- RPL12 (ribosomal protein L12)
- MED13L (mediator complex subunit 13L)
- NCOR1 (nuclear receptor corepressor 1)
- EDN1 (endothelin 1)
- NDUFV2 (NADH:ubiquinone oxidoreductase core subunit V2)
- RPL26 (ribosomal protein L26)
- DNAJC5 (DnaJ heat shock protein family (Hsp40) member C5)
- GAPDH (glyceraldehyde-3-phosphate dehydrogenase)
- ADAM17 (ADAM metallopeptidase domain 17)
- HMGB2 (high mobility group box 2)
- SERINC1 (serine incorporator 1)
- HSPA4 (heat shock protein family A (Hsp70) member 4)
- BRWD3 (bromodomain and WD repeat domain containing 3)
- PPP3R1 (protein phosphatase 3 regulatory subunit B, alpha)
- DSPP (dentin sialophosphoprotein)
- AKAP9 (A-kinase anchoring protein 9)
- PHF21A (PHD finger protein 21A)
- GPBP1 (GC-rich promoter binding protein 1)
- CLDND1 (claudin domain containing 1)
- RB1CC1 (RB1 inducible coiled-coil 1)
- UBA6 (ubiquitin like modifier activating enzyme 6)
- SPTBN1 (spectrin beta, non-erythrocytic 1)
- PRPF40A (pre-mRNA processing factor 40A)
- ARRDC3 (arrestin domain containing 3)
- HNRNPH3 (heterogeneous nuclear ribonucleoprotein H3)
- RPL7 (ribosomal protein L7)
- VAPA (VAMP associated protein A)
- CRISPLD1 (cysteine rich secretory protein LCCL domain containing 1)
- RAB1A (RAB1A, member RAS oncogene family)
- USP53 (ubiquitin specific peptidase 53)
- RLF (RLF zinc finger)
- SPAG9 (sperm associated antigen 9)
- RPL13A (ribosomal protein L13a)
- RAD21 (RAD21 cohesin complex component)
- PIK3CA (phosphatidylinositol-4,5-bisphosphate 3-kinase catalytic subunit alpha)
- DDX5 (DEAD-box helicase 5)
- WAC (WW domain containing adaptor with coiled-coil)
- KTN1 (kinectin 1)
- TM4SF1 (transmembrane 4 L six family member 1)
- BRWD1 (bromodomain and WD repeat domain containing 1)
- KMT2E (lysine methyltransferase 2E (inactive))
- RPLP0 (ribosomal protein lateral stalk subunit P0)
- TAF1D (TATA-box binding protein associated factor, RNA polymerase I subunit D)
- RICTOR (RPTOR independent companion of MTOR complex 2)
- CXADR (CXADR cell adhesion molecule)
- YEATS2 (YEATS domain containing 2)
- LPIN2 (lipin 2)
- GSK3B (glycogen synthase kinase 3 beta)
- FBXO11 (F-box protein 11)
- ARHGAP12 (Rho GTPase activating protein 12)
- PTGES3 (prostaglandin E synthase 3)
- SMARCA5 (SNF2 related chromatin remodeling ATPase 5)
- MBD5 (methyl-CpG binding domain protein 5)
- TENT2 (terminal nucleotidyltransferase 2)
- NAMPT (nicotinamide phosphoribosyltransferase)
- SFTPA2 (surfactant protein A2)
- HNRNPU (heterogeneous nuclear ribonucleoprotein U)
- TAX1BP1 (Tax1 binding protein 1)
- YTHDC1 (YTH N6-methyladenosine RNA binding protein C1)

Decreased expression (100):
- TMSB10 (thymosin beta 10)
- SEMA3A (semaphorin 3A)
- NLGN1 (neuroligin 1)
- HMGA2 (high mobility group AT-hook 2)
- VIM (vimentin)
- SMURF2 (SMAD specific E3 ubiquitin protein ligase 2)
- SCD (stearoyl-CoA desaturase)
- YAP1 (Yes1 associated transcriptional regulator)
- MMP12 (matrix metallopeptidase 12)
- ACTG1 (actin gamma 1)
- NHSL1 (NHS like 1)
- HSP90AA1 (heat shock protein 90 alpha family class A member 1)
- LRRTM4 (leucine rich repeat transmembrane neuronal 4)
- PDE4D (phosphodiesterase 4D)
- DLC1 (DLC1 Rho GTPase activating protein)
- EGR1 (early growth response 1)
- RPL35A (ribosomal protein L35a)
- JMJD1C (jumonji domain containing 1C)
- SEMA3C (semaphorin 3C)
- RASAL2 (RAS protein activator like 2)
- CMIP (c-Maf inducing protein)
- ROBO2 (roundabout guidance receptor 2)
- ZNF804A (zinc finger protein 804A)
- NR5A2 (nuclear receptor subfamily 5 group A member 2)
- SLC38A2 (solute carrier family 38 member 2)
- CUX1 (cut like homeobox 1)
- DPYD (dihydropyrimidine dehydrogenase)
- SRGAP1 (SLIT-ROBO Rho GTPase activating protein 1)
- ITGBL1 (integrin subunit beta like 1)
- RPS19 (ribosomal protein S19)
- EDARADD (EDAR associated via death domain)
- RIMS2 (regulating synaptic membrane exocytosis 2)
- PITPNC1 (phosphatidylinositol transfer protein cytoplasmic 1)
- PCDH7 (protocadherin 7)
- RERE (arginine-glutamic acid dipeptide repeats)
- PDGFC (platelet derived growth factor C)
- AGAP1 (ArfGAP with GTPase domain, ankyrin repeat and PH domain 1)
- EHBP1 (EH domain binding protein 1)
- MSRB3 (methionine sulfoxide reductase B3)
- IMMP2L (inner mitochondrial membrane peptidase subunit 2)
- RAB7A (RAB7A, member RAS oncogene family)
- HSPA5 (heat shock protein family A (Hsp70) member 5)
- BCHE (butyrylcholinesterase)
- L3MBTL4 (L3MBTL histone methyl-lysine binding protein 4)
- MKI67 (marker of proliferation Ki-67)
- SPIDR (scaffold protein involved in DNA repair)
- MTHFD1L (methylenetetrahydrofolate dehydrogenase (NADP+ dependent) 1 like)
- PMEPA1 (prostate transmembrane protein, androgen induced 1)
- NEBL (nebulette)
- AKAP12 (A-kinase anchoring protein 12)
- KIF18B (kinesin family member 18B)
- NAV3 (neuron navigator 3)
- ERC1 (ELKS/RAB6-interacting/CAST family member 1)
- LOC102724023 (glutamine amidotransferase class 1 domain containing 3B)
- PFN1 (profilin 1)
- KCNQ5 (potassium voltage-gated channel subfamily Q member 5)
- VCL (vinculin)
- KPNB1 (karyopherin subunit beta 1)
- ZSWIM6 (zinc finger SWIM-type containing 6)
- CEP112 (centrosomal protein 112)
- RPL37A (ribosomal protein L37a)
- TUBA1B (tubulin alpha 1b)
- SERPINB2 (serpin family B member 2)
- IFIH1 (interferon induced with helicase C domain 1)
- S100A10 (S100 calcium binding protein A10)
- EGFR (epidermal growth factor receptor)
- ASAP1 (ArfGAP with SH3 domain, ankyrin repeat and PH domain 1)
- PRIM2 (DNA primase subunit 2)
- DIAPH2 (diaphanous related formin 2)
- ANKS1B (ankyrin repeat and sterile alpha motif domain containing 1B)
- DNAH14 (dynein axonemal heavy chain 14)
- GNB1 (G protein subunit beta 1)
- OSMR (oncostatin M receptor)
- NPC1 (NPC intracellular cholesterol transporter 1)
- TAS2R14 (taste 2 receptor member 14)
- R3HDM2 (R3H domain containing 2)
- STARD4 (StAR related lipid transfer domain containing 4)
- UBE2E2 (ubiquitin conjugating enzyme E2 E2)
- COMMD10 (COMM domain containing 10)
- PDIA3 (protein disulfide isomerase family A member 3)
- PHACTR4 (phosphatase and actin regulator 4)
- ANKRD12 (ankyrin repeat domain 12)
- LRMDA (leucine rich melanocyte differentiation associated)
- SRRM2 (serine/arginine repetitive matrix 2)
- VTI1A (vesicle transport through interaction with t-SNAREs 1A)
- FAF1 (Fas associated factor 1)
- ETV6 (ETS variant transcription factor 6)
- ANKRD28 (ankyrin repeat domain 28)
- MAP1B (microtubule associated protein 1B)
- RSU1 (Ras suppressor protein 1)
- SETX (senataxin)
- MTAP (methylthioadenosine phosphorylase)
- CENPF (centromere protein F)
- P3H2 (prolyl 3-hydroxylase 2)
- RPS6 (ribosomal protein S6)
- BRD4 (bromodomain containing 4)
- AK1 (adenylate kinase 1)
- HMGA1 (high mobility group AT-hook 1)
- DOCK1 (dedicator of cytokinesis 1)
- CDK6 (cyclin dependent kinase 6)
